Organism: Rattus norvegicus
Source: Enrichr library DrugMatrix
Set type: genes differentially expressed in rat or human cells and tissues after a compound
Resource: https://ntp.niehs.nih.gov/drugmatrix/

Up-regulated or higher (333):
Rpp25l, Vps25, Urah, Mst1, Acox2, Ndfip1, Zfp36l1, Sult1c2a, Spp2, Rab6a, Mgmt, Cyp3a18, Ndufb5, Nlrp6, Cyp4f6, Ppp1ca, As3mt, Mrps30, Itih3, Mrpl53, Stap2, Fh, Fbxw5, Tbca, Agxt2,
Tmem11, Etf1, Rbis, Nt5e, Atp6v1f, Lamtor2, Luc7l2, Fahd2a, Phpt1, Kynu, Mtch2, Rida, Rbm8a, Abca8a, Crym, Rps17, Pgrmc1, Sec11c, Asgr1, Abhd8, Rpl10, Immt, Ssr2, Hprt1, Stx5,
Txn1, Kdelr2, Serpina3n, Emc3, Atp5po, Timm8a1, Cuta, Bcas2, Cbx7, Snrpb, Gdi2, Cyb5a, Slc22a1, Rps20, Mpc1, Mrpl30, Sec11a, Mtarc2, Ninj1, Camk1, Fkbp11, Mif, Dnajb9, Pemt, Gemin6,
Slc25a30, Apcs, Serpina3c, Cpt1a, Ssr3, Psma4, Vtn, Ctsl, Ccs, Ang, Timm10, Pacc1, Cyp2a2, Pdcd6ip, Sec23b, Cr1l, Cstb, Atp5mc3, Mat1a, Decr1, Pah, Psmb3, Gamt, Ubr7, Pebp1,
Rnaset2, Ptgr1, Fgb, Cideb, Cd74, Slc10a1, Ccl6, Acads, Copb2, Ethe1, Fabp7, Psmb9, Adi1, Nme2, Gckr, Rpsa, Washc3, Bcap31, Sdc2, CES5, Mob4, Mrps35, Cyp2c22, Acat1, Rps5,
Yipf5, Ebpl, Cops9, Rps11, Dnaja2, Selenoi, Mrpl11, Bud31, Prkd3, Smpdl3a, Eif4e, Ndufa3, Creg1, Hsd17b2, SULT1C1, Myd88, Psmb2, Slc27a2, Snx2, Rcl1, Rpl18, Slc2a2, Lamp2, Gabarap, Nsa2,
Smim26, Atp5f1c, C4bpa, Rps8, Hddc3, Atp5mf, Plrg1, Sigmar1, Rpl6, Cfi, Sdf4, Psma6, Lcat, Anp32a, Arf5, Cyp3a23-3a1, Hsd17b10, Wsb2, C4bpb, Calm2, Gchfr, Slc40a1, Shfl, Oaf, Fam162a,
Cib1, Gsta2, Nedd8, Klkb1, Sub1, Socs2, Clu, Rnls, Skic8, Ndufv2, Cpped1, Cox5a, LOC498277, C5h1orf174, Lrpprc, Atp5f1d, Aif1, Nipsnap3a, Rnf128, Srek1ip1, Fth1, Havcr1, Rnf7, Plg, C5h1orf50,
Hao2, Snrpel1, G6pc1, Psme2, Cela1, Aifm1, Swi5, Olig1, Tpt1, Ndufb10, Guk1, Prdx4, Use1, Fmo1, Npm1, Cycs, Pkp2, Ube2b, Ak2, A2m, Prdx1, Pdia3, Rps10, Rnf130, Grpel1,
Chmp5, Atp5mc1, Nrep, Hmgn1, Psma2, Lgals8, Lipc, Mbl1, Cyp2c6, Rraga, Cox7b, Gch1, Echs1, Eif2s1, Ndufa10l1, Tmem205, Ldhal1, Uqcrc2, Fcgrt, HSD3B, Ndufs7, Herpud1, Mdh2, Cdh1, Nit1,
Fmo3, Aadat, Enpp2, Pold4, Tmem176a, Tmbim6, Ttc1, Hacl1, Ak3, Park7, Bmp1, Rhoa, Xirp1, Ephx1, Cmpk1, Fabp1, Abat, Cyp2c11, Lsr, Eif4a1, Proc, Churc1, Sult1e1, Isca2, Mrpl43,
C1s, Dram2, Adtrp, Micos10, Iah1, Atp5pb, Mrpl27, LOC100910973, Otc, Hdip1, Apoc1, Rnasek, C1qbp, Cdc42, Acadl, Tgoln2, Smim7, Gne, Rbm25l1, RT1-Da, Mpst, Cpb2, Ube2v2, Rps19, Snw1,
Il1rap, Snrnp27, F10, Tmed9, Tspan12, Mrpl41, Sod1, Serpina3m, Yrdc, Nipsnap1, Pxmp2, Apoa2, Ndufa5, Icam1, Cyp1a2, Gjb1, Gstm1, Gsta3, Hsbp1, Fah, Dusp11, Cd302, Mrpl32, Arl8b, Etfb, Manf,
Xylb, Pfkfb1, Ndufs2, Timm23, Ugt2b15, Apoa1, Hspa8

Down-regulated or lower (267):
Abcb6, Abcc6, Abi1, Acaa1b, Acaa2, Acadvl, Acly, Acox1, Acsl1, Acss2, Adh1c, Adipor2, Adora3, Ahcy, Akr1c14, Akr1d1, Alas2, Alb, Aldh3a2, Ammecr1l, Apoa5, Apoe, Arap1, Arhgef19, Asic3,
Tat, Atp1b1, Atp5f1a, Atp6v0b, Baat, Banf1, Btg2, C17h6orf62-ps1, C18h18orf32, C1qc, C3, C5l1, C9, Ca3, Canx, Capn15, Cavin3, Cd14, Chst10, Cisd1, Clpx, Comt, Cope, Cp, Cpa1,
Cpeb4, Csad, Ctdsp1, Cth, Ctsf, Cul3, Cxcl12, Cxxc5, Cyp51, Cyp7a1, Dapk1, Ddc, Ddx6, Dgat2, Dhrs1, Dnpep, Dpys, Dusp2, Ebp, Echdc2, Ehhadh, Eif4g2, Eif5, Emc10, Emc2,
Ephx2, Faap24, Fads1, Fam120a, Fasn, Fcna, Fdft1, Fetub, Ftcd, Gadd45a, Gbe1, Gc, Gck, Gda, Ghdc, Gldc, Glod5, Glul, Gnmt, Gstt3, Hadhb, Hectd1, Hmga2, Hmgcr, Hnrnpm,
Hp, Hpn, Hrg, Hsd17b6, Hspb8, Htra1, Ibsp, Inhbe, Irf2bpl, Itih4, Katnbl1, Kcna2, Kmo, Kmt2b, Lage3, Ldha, Lman1, LOC100125365, LOC120101643, LOC302085, Lrp1, Lypla1, Mag, Map2k5, Me1,
Med1, Mgat3, Mgst1, Mlycd, Mmp2, Mogs, Mrpl15, Mrpl16, Mrpl28, Mrps5, Msmo1, Msrb1, Mvd, Mvk, Myh9, Naxd, Ndufb8, Nedd4, Nit2, Nlgn2, Notch2, Nptxr, Nsdhl, Orm1, Osgin1,
Pabir1, Papss1, Papss2, Pbld1, Pck1, Pecr, Perp, Pfdn1, Pgk1, Phb2, Phlda3, Pigr, Pitpnb, Pklr, Plbd2, Plpp3, Pmvk, Pnrc1, Pon1, Popdc2, Ppa1, Ppp1r3c, Ppp4r3a, Prelid1, Prg2,
Prodh2, Prph, Prpsap2, Psmb7, Psmd2, Pts, Pyroxd2, Rai14, Rarres2, Rbbp7, Rbm10, Rbp1, RGD1309362, RGD1561181, RGD1565157, Rmnd5a, Rpl10a, Rpl12, Rpl39, Rps15, Rrp7a, S100a9, Sae1, Samm50, Sars1,
Sc5d, Scn4a, Scp2, Sdhb, Sec22b, Selenbp1, Selenop, Serp1, Serpina10, Serpina11, Serpind1, Serpini2, Sert1, Sf3b2, Shmt2, Slc19a2, Slc22a18, Slc25a25, Slc38a2, Slco2b1, Slpi, Smad5, Smagp, Smim14, Smpd1,
Snx3, Sptbn1, Srsf11, Srsf5, Stac3, Stard10, Stat2, Sult2a1, Sumo3, Tacr1, Tars1, Tent2, Tfrc, Tln2, Tm9sf2, Tmcc2, Tmed7, Tmem14c, Tmem150a, Tmem256, Tmem97, Tmpo, Tmub1, Tnf, Tprg1l,
Trap1, Tsku, Tst, Tubb4b, Tyrobp, Ubqln1, Ugdh, UGT1A6, Upb1, Uqcrh, Uso1, Usp3, Vmp1, Vps51, Xpo7, Zfhx4, Znrf1

Gene list: Busulfan-3 mg/kg in Corn Oil-Rat-Liver-5d
